Set: Verteporfin_HS-578T
Species: Homo sapiens
Database: Harmonizome dataset Tahoe Therapeutics Tahoe 100M Perturbation Atlas
Description: Verteporfin perturbation in HS-578T cell line (Tahoe Therapeutics)
Set type: drug perturbation
Association: gene-drug perturbation associations by differential expression of gene following drug perturbation
Measurement: gene expression by RNA-seq

Increased expression (100):
- SERPINE1 (serpin family E member 1)
- MT2A (metallothionein 2A)
- HSPA5 (heat shock protein family A (Hsp70) member 5)
- FN1 (fibronectin 1)
- P4HB (prolyl 4-hydroxylase subunit beta)
- SPARC (secreted protein acidic and cysteine rich)
- HSP90B1 (heat shock protein 90 beta family member 1)
- STC1 (stanniocalcin 1)
- VIM (vimentin)
- HSP90AB1 (heat shock protein 90 alpha family class B member 1)
- CXCL8 (C-X-C motif chemokine ligand 8)
- CALR (calreticulin)
- PTMA (prothymosin alpha)
- ICAM1 (intercellular adhesion molecule 1)
- HSP90AA1 (heat shock protein 90 alpha family class A member 1)
- CANX (calnexin)
- INHBA (inhibin subunit beta A)
- EEF2 (eukaryotic translation elongation factor 2)
- RPS8 (ribosomal protein S8)
- YBX1 (Y-box binding protein 1)
- RPS6 (ribosomal protein S6)
- RPL26 (ribosomal protein L26)
- RPL11 (ribosomal protein L11)
- STAT1 (signal transducer and activator of transcription 1)
- TFPI (tissue factor pathway inhibitor)
- B2M (beta-2-microglobulin)
- NPM1 (nucleophosmin 1)
- RPS12 (ribosomal protein S12)
- ITGB1 (integrin subunit beta 1)
- RACK1 (receptor for activated C kinase 1)
- CALM1 (calmodulin 1)
- TMSB10 (thymosin beta 10)
- RPS3 (ribosomal protein S3)
- HMGA1 (high mobility group AT-hook 1)
- LGALS1 (galectin 1)
- RPL17-C18orf32 (RPL17-C18orf32 readthrough)
- POSTN (periostin)
- HAS2 (hyaluronan synthase 2)
- LDHA (lactate dehydrogenase A)
- LMAN1 (lectin, mannose binding 1)
- RPS2 (ribosomal protein S2)
- PFN1 (profilin 1)
- MARCKS (myristoylated alanine rich protein kinase C substrate)
- ELL2 (elongation factor for RNA polymerase II 2)
- RPL18 (ribosomal protein L18)
- RPL7 (ribosomal protein L7)
- KLF6 (KLF transcription factor 6)
- YWHAZ (tyrosine 3-monooxygenase/tryptophan 5-monooxygenase activation protein zeta)
- RPL23 (ribosomal protein L23)
- RPS19 (ribosomal protein S19)
- PRRC2C (proline rich coiled-coil 2C)
- ANXA5 (annexin A5)
- PLAUR (plasminogen activator, urokinase receptor)
- IGFBP3 (insulin like growth factor binding protein 3)
- TMSB4X (thymosin beta 4 X-linked)
- GOLGA4 (golgin A4)
- ITGA2 (integrin subunit alpha 2)
- ECE1 (endothelin converting enzyme 1)
- MYH9 (myosin heavy chain 9)
- TLN1 (talin 1)
- HMGB2 (high mobility group box 2)
- HNRNPA1 (heterogeneous nuclear ribonucleoprotein A1)
- RPL36 (ribosomal protein L36)
- COL4A1 (collagen type IV alpha 1 chain)
- DDIT4 (DNA damage inducible transcript 4)
- EIF1 (eukaryotic translation initiation factor 1)
- RPL30 (ribosomal protein L30)
- RPL12 (ribosomal protein L12)
- TPI1 (triosephosphate isomerase 1)
- RRBP1 (ribosome binding protein 1)
- RAB7A (RAB7A, member RAS oncogene family)
- NUCKS1 (nuclear casein kinase and cyclin dependent kinase substrate 1)
- RPLP2 (ribosomal protein lateral stalk subunit P2)
- RPL34 (ribosomal protein L34)
- CTNNA1 (catenin alpha 1)
- ARRDC3 (arrestin domain containing 3)
- RPL13A (ribosomal protein L13a)
- RPLP1 (ribosomal protein lateral stalk subunit P1)
- HSPD1 (heat shock protein family D (Hsp60) member 1)
- KTN1 (kinectin 1)
- GNAI3 (G protein subunit alpha i3)
- TAX1BP1 (Tax1 binding protein 1)
- SERBP1 (SERPINE1 mRNA binding protein 1)
- PTN (pleiotrophin)
- GANAB (glucosidase II alpha subunit)
- STC2 (stanniocalcin 2)
- IGFBP7 (insulin like growth factor binding protein 7)
- NFE2L1 (NFE2 like bZIP transcription factor 1)
- HLA-B (major histocompatibility complex, class I, B)
- TAF1D (TATA-box binding protein associated factor, RNA polymerase I subunit D)
- TNIP1 (TNFAIP3 interacting protein 1)
- TPM3 (tropomyosin 3)
- ACBD3 (acyl-CoA binding domain containing 3)
- MT1X (metallothionein 1X)
- EEF1G (eukaryotic translation elongation factor 1 gamma)
- KLF7 (KLF transcription factor 7)
- KDELR1 (KDEL endoplasmic reticulum protein retention receptor 1)
- OS9 (OS9 endoplasmic reticulum lectin)
- NFKBIZ (NFKB inhibitor zeta)
- CD44 (CD44 molecule (IN blood group))

Decreased expression (100):
- CDH13 (cadherin 13)
- EXT1 (exostosin glycosyltransferase 1)
- FNDC3B (fibronectin type III domain containing 3B)
- COL1A1 (collagen type I alpha 1 chain)
- GAPDH (glyceraldehyde-3-phosphate dehydrogenase)
- PSD3 (pleckstrin and Sec7 domain containing 3)
- ZBTB20 (zinc finger and BTB domain containing 20)
- DPYD (dihydropyrimidine dehydrogenase)
- CADM1 (cell adhesion molecule 1)
- HMGA2 (high mobility group AT-hook 2)
- NKAIN3 (sodium/potassium transporting ATPase interacting 3)
- FBN1 (fibrillin 1)
- PDE10A (phosphodiesterase 10A)
- SEMA5A (semaphorin 5A)
- LPP (LIM domain containing preferred translocation partner in lipoma)
- TRPS1 (transcriptional repressor GATA binding 1)
- RBMS3 (RNA binding motif single stranded interacting protein 3)
- TRIO (trio Rho guanine nucleotide exchange factor)
- GLIS3 (GLIS family zinc finger 3)
- PTK2 (protein tyrosine kinase 2)
- AHNAK (AHNAK nucleoprotein)
- ADAMTS6 (ADAM metallopeptidase with thrombospondin type 1 motif 6)
- MBNL1 (muscleblind like splicing regulator 1)
- ATXN1 (ataxin 1)
- JARID2 (jumonji and AT-rich interaction domain containing 2)
- SPOCK1 (SPARC (osteonectin), cwcv and kazal like domains proteoglycan 1)
- KCNMA1 (potassium calcium-activated channel subfamily M alpha 1)
- GBE1 (1,4-alpha-glucan branching enzyme 1)
- VPS13B (vacuolar protein sorting 13 homolog B)
- CNTN5 (contactin 5)
- PDE4D (phosphodiesterase 4D)
- ZCCHC7 (zinc finger CCHC-type containing 7)
- PICALM (phosphatidylinositol binding clathrin assembly protein)
- SMYD3 (SET and MYND domain containing 3)
- MAGI2 (membrane associated guanylate kinase, WW and PDZ domain containing 2)
- AGAP1 (ArfGAP with GTPase domain, ankyrin repeat and PH domain 1)
- NALF1 (NALCN channel auxiliary factor 1)
- GSK3B (glycogen synthase kinase 3 beta)
- MAML2 (mastermind like transcriptional coactivator 2)
- PTPRG (protein tyrosine phosphatase receptor type G)
- COL6A3 (collagen type VI alpha 3 chain)
- ZFAND3 (zinc finger AN1-type containing 3)
- COL1A2 (collagen type I alpha 2 chain)
- ASAP1 (ArfGAP with SH3 domain, ankyrin repeat and PH domain 1)
- UBE2E2 (ubiquitin conjugating enzyme E2 E2)
- ZFPM2 (zinc finger protein, FOG family member 2)
- USP34 (ubiquitin specific peptidase 34)
- UBR5 (ubiquitin protein ligase E3 component n-recognin 5)
- NAV2 (neuron navigator 2)
- BBS9 (Bardet-Biedl syndrome 9)
- EGFR (epidermal growth factor receptor)
- ZSWIM6 (zinc finger SWIM-type containing 6)
- SUPT3H (SPT3 homolog, SAGA and STAGA complex component)
- DLG1 (discs large MAGUK scaffold protein 1)
- SBF2 (SET binding factor 2)
- FNIP1 (folliculin interacting protein 1)
- FER (FER tyrosine kinase)
- SLC4A7 (solute carrier family 4 member 7)
- FMNL2 (formin like 2)
- UBC (ubiquitin C)
- IARS1 (isoleucyl-tRNA synthetase 1)
- EBF1 (EBF transcription factor 1)
- ANKRD28 (ankyrin repeat domain 28)
- KMT2C (lysine methyltransferase 2C)
- HYCC1 (hyccin PI4KA lipid kinase complex subunit 1)
- PALLD (palladin, cytoskeletal associated protein)
- HIVEP2 (HIVEP zinc finger 2)
- RERE (arginine-glutamic acid dipeptide repeats)
- PRELID2 (PRELI domain containing 2)
- COL5A1 (collagen type V alpha 1 chain)
- GPC6 (glypican 6)
- PDLIM5 (PDZ and LIM domain 5)
- DOCK5 (dedicator of cytokinesis 5)
- FOXP1 (forkhead box P1)
- EIF4G3 (eukaryotic translation initiation factor 4 gamma 3)
- WWTR1 (WW domain containing transcription regulator 1)
- GFPT1 (glutamine--fructose-6-phosphate transaminase 1)
- ROBO1 (roundabout guidance receptor 1)
- NR3C1 (nuclear receptor subfamily 3 group C member 1)
- BNC2 (basonuclin zinc finger protein 2)
- KDM4C (lysine demethylase 4C)
- TTC28 (tetratricopeptide repeat domain 28)
- PPP3CC (protein phosphatase 3 catalytic subunit gamma)
- CLMP (CXADR like cell adhesion molecule)
- CUX1 (cut like homeobox 1)
- IMMP2L (inner mitochondrial membrane peptidase subunit 2)
- FTH1 (ferritin heavy chain 1)
- RUNX1 (RUNX family transcription factor 1)
- PLCB1 (phospholipase C beta 1)
- F3 (coagulation factor III, tissue factor)
- EVI5 (ecotropic viral integration site 5)
- NRP1 (neuropilin 1)
- VEGFC (vascular endothelial growth factor C)
- NHS (NHS actin remodeling regulator)
- FTO (FTO alpha-ketoglutarate dependent dioxygenase)
- CPQ (carboxypeptidase Q)
- ERBIN (erbb2 interacting protein)
- NSMCE2 (NSE2 SUMO ligase component of SMC5/6 complex)
- RASAL2 (RAS protein activator like 2)
- PLOD2 (procollagen-lysine,2-oxoglutarate 5-dioxygenase 2)
